Organism: Homo sapiens
Source: Harmonizome dataset CM4AI KOLF21J CRISPRi Gene Perturbation Atlas
Set type: gene perturbation
Association: gene-gene perturbation associations by differential expression of gene A following perturbation of gene B
Measurement: gene expression by RNA-seq

Increased expression (292):
WNT3A, SRGN, PCDH12, ALPK1, CRIP1, VPS37D, CA9, RUMY3, NKX3-1, CACNA1S, DCAF12L2, SCN10A, IL31RA, ERICH6B, ZNF365, DDX43, C7orf78, METTL21C, RAD9B, TRAF3IP3, MEIOB, CIROZ, GOLGA8H, SPMIP11, SLC49A3,
GALNT5, CSTL1, ANPEP, TMEM191C, SLC22A13, SLC15A5, SH2D7, OR10A2, CD19, PLIN4, MUC1, HORMAD2, KRT23, ACVRL1, PEAR1, AZGP1, IL5RA, GUCY2F, TLX2, NLRP5, UTRN, LGALS4, LGALS2, GHRH, ETV2,
FXYD2, CSNK2A3, THEMIS, RTP4, NWD2, FAM9B, RHOJ, BMP5, BMP3, MFAP4, C16orf82, DKK2, BSX, ICAM5, SMIM5, IRX1, CLEC2B, SPINK13, HBZ, SLC44A4, NRSN1, BSND, SPMIP9, H1-6, IRAG2,
OTOF, CAPN3, HTRA4, ABCC11, PROX2, SMPX, TREX2, MYEOV, LOC124905976, GATA3, ANGPTL8, MYOCOS, CIMAP1B, C17orf113, PNMA8C, CFAP97D2, SMIM45, H4C14, SERTM2, GSTT4, TMEM273, PCARE, CIMIP2B, PLPP4, GATA4,
CSF3, TNFSF13B, TLE6, ARL5C, PTPRH, GDA, PRB3, SCRG1, ZAN, NTRK2, COL20A1, PDE6A, ST13, CALCA, OR51B5, DLK1, GPR88, OR10AG1, PABPC1L2B, OOSP1, C9, TMEM179, FAM186A, GLP2R, SEMA3G,
CCK, ZIC4, SLC26A9, BAIAP3, CDHR5, MAP3K19, IL21R, MKRN3, ADAM2, SERINC4, SPATA3, TBXA2R, CRHR1, RGCC, EMILIN1, CATIP, GCOM1, MAB21L1, ARR3, RPA4, NACA2, A3GALT2, KCNK9, CH25H, APLNR,
MRLN, RAD21L1, CERKL, FATE1, C11orf91, ADORA3, FBXO40, FBXO47, SH2D1B, SLC25A34, NKX6-1, SERPINB2, GPRC6A, PPP1R27, EOMES, SRD5A2, GOLGA8N, LRRC26, CFP, ITGAL, DAW1, CTSO, GPR61, KLK7, CWH43,
PRR35, SPEF1, ZGLP1, LSMEM1, EPHA5, RASL11A, NT5DC4, SCNN1D, PDCD1LG2, TP63, ITGA8, MBOAT4, ACSM4, CBFA2T3, TMPRSS13, PAX8, ABHD1, CARD9, FAM47E, THEM5, AMER3, PATE1, ANKRD2, AZIN2, RNF224,
SLC51B, USP17L7, GRAPL, PXT1, SULT2B1, MAEL, TTC36, EPX, TGM2, GBA3, SLX1B, PRSS54, SAP25, PLGLB1, SCN4B, NPSR1, UST, MUC16, OCLN, CHD6, ST8SIA2, MAGEE1, PPCDC, RAB11FIP5, PGD,
GFPT1, ADIPOR1, MEI4, HSBP1L1, DDX39A, SEC24D, KIF18A, ZC3H7A, UXS1, MYLIP, B3GAT1, CYP2B6, SSBP3, PPP2R5B, SLC25A53, SLC2A4RG, RNF6, ZNF713, GDF11, SIDT2, THAP10, VN1R1, FGF16, FADD, TCIRG1,
PSORS1C2, C18orf32, ARHGEF38, UBAP1, PRR11, ATP6V0C, URI1, WDR48, PAPOLA, PTTG1IP, SFT2D2, USP30, CSTF1, SNN, KIF27, TCF20, CFAP70, ACADS, ANKDD1B, EFHB, LRRC61, CDHR4, FGF18, UNC13C, SFN,
RNF144B, SETD6, GDAP1, SYAP1, KLRG2, ENOX1, LMO4, LRRTM3, AFDN, MBD3, MAD2L1BP, UBE2G1, CCDC167, GFPT2, RASL12, ACD, TCF7L1

Decreased expression (152):
TMOD1, NIPSNAP3B, OPLAH, ZXDB, TGFB3, TMPRSS11E, OR2AG2, TMEM86B, CMTM2, ENKUR, C22orf15, PCDHGB6, FRZB, PADI3, WNK4, NWD1, INHBA, ADAMTS4, HES4, PCDHB13, CACNA1I, SPOCD1, F7, ARHGAP9, MDH1B,
MYL3, CDH15, CD27, CFAP100, NSG2, PLEKHN1, CFAP126, ZNF835, EPHA10, UPK2, KLHL10, CALY, CFAP141, ACTN1, RPLP0, ZNF718, CCS, SYNJ1, SRRM1, PIGL, MACROD1, QRICH1, SLC25A20, CNTN3, SNX22,
GRID1, TRIM54, KCNG2, GGT7, SPTLC1, CABLES1, IPMK, CCDC127, CAMK2N1, COMMD8, CAPNS1, TMEM61, WDPCP, PPP4R4, SNAI1, ASB18, SASS6, PLEKHF1, GRIP1, RASGEF1C, UAP1L1, SRSF7, RAVER2, BCR, TMEM167B,
BMERB1, BEX1, HIRA, BDP1, PRMT7, TMBIM4, AACS, NTF3, SLC22A4, ODAD4, KIFAP3, SFRP1, H2AC11, UPF2, PNMT, ANKRD11, TMEM39A, FZD6, AADAT, PRMT3, TTC27, FUNDC1, TMOD2, WDR54, DZIP1,
KCNK12, NAT9, PTMA, ITFG1, PDLIM2, PSMA7, CDH23, RPL3, TRIM8, AHCTF1, CIPC, GOSR1, VASH1, METTL16, ZZZ3, IFI27L1, TSPAN5, HSD17B4, NAT10, CABP1, CHD9NB, MAOA, GRIK3, PHF10, VPS26A,
TGFBR3, SCUBE1, NPM3, ERICH5, CITED4, PLXDC1, NGF, TEX10, EVC, ERG28, NABP2, DDOST, QARS1, PIERCE1, SH3GL1, CFAP57, ALG13, TSLIG2, GANC, CDK13, REEP4, PQBP1, MCCC1, TIMM29, YIPF5,
CDIP1, TARS3

Gene list: CXCL2
chemokine (C-X-C motif) ligand 2. This antimicrobial gene is part of a chemokine superfamily that encodes secreted proteins involved in immunoregulatory and inflammatory processes. The superfamily is divided into four subfamilies based on the arrangement of the N-terminal cysteine residues of the mature peptide. This chemokine, a member of the CXC subfamily, is expressed at sites of inflammation and may suppress hematopoietic progenitor cell proliferation. [provided by RefSeq, Sep 2014] (NCBI Entrez Gene Database, 2920)
